Organism: Homo sapiens
Source: Harmonizome dataset CM4AI KOLF21J CRISPRi Gene Perturbation Atlas
Set type: gene perturbation
Association: gene-gene perturbation associations by differential expression of gene A following perturbation of gene B
Measurement: gene expression by RNA-seq

Increased expression (233):
TMIGD3, KRTAP13-4, CAPN9, SLC2A5, KLK5, IL33, FIBIN, TRAF3IP3, SDR16C5, ADAM8, CTF1, ARGFX, SLC26A7, SLC9A2, SLC28A1, IER5L, SQOR, H2BC3, CFB, LYPD5, SULT6B1, ABCA4, C19orf38, TNS4, HLA-DRB5,
KCNS3, DLX4, SLC26A4, OCSTAMP, BSND, SIX1, TREM2, ZRANB2, PRB1, USH1G, KLHL35, SIX3, FOLR1, CD5, CEMP1, OR51L1, SPAM1, FETUB, ASB17, AKIP1, ADH1B, GRIA2, DRGX, ASPA, ALPK2,
PAX7, SOX18, CD160, PGAM2, MUC6, TNFRSF4, ANKRD34A, OR1A1, HES3, SSTR1, MID1, LOC122455340, CCDC9B, H2BC1, EIF2S3B, GPR33, FMO3, ABCC12, IQCF3, WNT16, RAB36, FCMR, EPOP, CCN5, SMIM39,
SPATA31G1, CIMIP3, CIMAP1D, LOC124903372, INSYN1, H4C14, MYMK, ARMH2, PCARE, TSPAN1, KHDC1L, TLR8, ZIC4, NR1I3, IDO2, LRRC3C, TNFRSF14, PCDHA3, PCDHA2, FOXD1, OR2A7, GDF10, APOBEC4, C11orf21, GATA1,
SLC22A8, COX8C, LRRC72, OOSP1, GSC, CCR8, EXOC3L1, TBX5, ELAVL2, POTEI, BTNL8, CYP2C18, ANKRD63, TMEM61, WFDC6, TDRD10, C10orf71, NPFFR1, TAF7L, THTPA, HSD17B13, PRRX1, FAM25G, LPAR5, TMIGD2,
PRSS55, ACOX2, FNDC9, MRGPRE, EBLN1, MAB21L3, PCDHGA2, BAHCC1, C11orf42, SERPINB2, PLA2G5, SMPD1, VMO1, RIIAD1, LRRC24, LY6G6C, CRTAM, CCNI2, CTSF, VWA3B, DSC1, DHH, PPP1R14C, COL6A5, TH,
CLEC9A, IP6K3, PRH2, NBPF8, HEPHL1, CD3E, RAB7B, OXER1, IL17B, NLRP5, NLRP9, IRX5, PITX1, TMEM184A, DHRS9, IL37, PRSS22, KIAA1755, CYP4A22, SPAG9, ITIH6, MYO1G, AHSG, RCC1, RPEL1,
ISX, GPBAR1, EPN3, CYP3A43, PMS2, SHC2, SMARCD1, CLCNKB, CCNB1, CBLB, HPS4, PRPF40B, KLRG1, CEP295NL, LAMTOR3, ATE1, PAIP2B, ZBTB7A, YBEY, DMP1, SHISA3, PITHD1, IKBIP, DUSP13B, VPS26B,
CERS1, GRIP2, HINT3, MMD, DNAAF10, GLRX3, ITGA10, NUDT11, TMEM131, ZNF284, YWHAQ, PCDHB15, FLCN, EDNRA, LATS1, RUFY2, GATAD2A, AP1AR, ST13, PLCL2, SLC36A4, DMXL2, ORC3, CLCN3, AKNA,
NEIL1, AIMP1, MED25, MIDN, NEB, BMPR1B, ANKRD13C, LCAT

Decreased expression (122):
RAB40A, ARF6, FBL, ABCC6, SCUBE2, SNX32, CRYBA1, CAMLG, PTH2R, DAPK2, SHOC2, RUMY1, SLC5A12, FXN, TMT1B, FCRLB, SULT1A2, LRRC4C, PLAC8L1, KYNU, BACC1, FAS, RB1CC1, METTL24, AMER2,
SHE, TWIST1, ZNF804B, SLC10A6, GRAP2, SPINT4, SGCG, DES, SLCO1B1, IHO1, MARCHF1, SCNN1D, TAS1R1, PRRT1, CCDC92, CBLN3, CHRNG, ARFGAP2, MYBPHL, OR52A5, LRRC55, SCNN1G, ZNF593OS, ERICH6B, CD53,
PDP2, ARG1, CLIC5, PLAC8, TMEM169, SMIM17, LMX1B, SH2D4B, NTN5, CLUH, ADAM12, DRC1, P4HB, FSTL5, ATPAF2, SUMO4, RAB3IL1, PHF20, FAM163B, TSLIG3C, NEMP1, DTWD2, STAT3, ZC3HAV1, PCDHA6,
GPR18, HTR7, PSKH1, NUP153, PNPLA3, MFGE8, CCDC200, PRR5, SLC35F5, PRDM4, BST1, NUAK2, INTS14, UFD1, LHX6, PEDS1, VPS37B, EXPH5, EPN1, EFNA5, GPLD1, PPM1L, FBLN5, NOL3, NAALADL2,
SF3B5, IGSF10, XRCC3, NAIF1, GTPBP4, DMAC2L, ZMYM6, GGH, PRKACB, DCDC1, EML3, TROAP, DNAJC28, SLC16A11, RUNDC3B, ZSCAN22, KCNK1, RPP25L, FASTKD1, PIP5K1B, DCAF15, GPR153

Set: RAD1
RAD1 checkpoint DNA exonuclease. This gene encodes a component of a heterotrimeric cell cycle checkpoint complex, known as the 9-1-1 complex, that is activated to stop cell cycle progression in response to DNA damage or incomplete DNA replication. The 9-1-1 complex is recruited by RAD17 to affected sites where it may attract specialized DNA polymerases and other DNA repair effectors. Alternatively spliced transcript variants of this gene have been described. [provided by RefSeq, Jan 2009] (NCBI Entrez Gene Database, 5810)
